Gene set: Perturb_14878_KO_H14_ERP118037
Species: Homo sapiens
Database: Harmonizome dataset PerturbAtlas Signatures of Differentially Expressed Genes for Gene Perturbations
Description: KO perturbation targeting H14 in PLB-985 cell line (Study accession: ERP118037) (PerturbAtlas)
Set type: gene perturbation
Association: gene-gene perturbation associations by differential expression of gene A following perturbation of gene B
Measurement: gene expression by RNA-seq

Increased expression (50):
- MKS1 (MKS transition zone complex subunit 1)
- ELF4 (E74 like ETS transcription factor 4)
- ASH2L (ASH2 like, histone lysine methyltransferase complex subunit)
- VTI1B (vesicle transport through interaction with t-SNAREs 1B)
- CACNA1A (calcium voltage-gated channel subunit alpha1 A)
- FAM131A (family with sequence similarity 131 member A)
- TAX1BP1 (Tax1 binding protein 1)
- LDLRAD2 (low density lipoprotein receptor class A domain containing 2)
- TUBGCP4 (tubulin gamma complex component 4)
- CDC14B (cell division cycle 14B)
- FSIP1 (fibrous sheath interacting protein 1)
- CISD3 (CDGSH iron sulfur domain 3)
- SPDYE3 (speedy/RINGO cell cycle regulator family member E3)
- UQCC2 (ubiquinol-cytochrome c reductase complex assembly factor 2)
- VPS4A (vacuolar protein sorting 4 homolog A)
- RPS6KB2 (ribosomal protein S6 kinase B2)
- TMEM160 (transmembrane protein 160)
- CERKL (CERK like autophagy regulator)
- RHOF (ras homolog family member F, filopodia associated)
- AHNAK2 (AHNAK nucleoprotein 2)
- GPR162 (G protein-coupled receptor 162)
- FCHSD1 (FCH and double SH3 domains 1)
- SUPT4H1 (SPT4 homolog, DSIF elongation factor subunit)
- PLLP (plasmolipin)
- PLA2G6 (phospholipase A2 group VI)
- IL17D (interleukin 17D)
- EPX (eosinophil peroxidase)
- DMTF1 (cyclin D binding myb like transcription factor 1)
- NFIX (nuclear factor I X)
- GATA2 (GATA binding protein 2)
- RNH1 (ribonuclease/angiogenin inhibitor 1)
- PRR29 (proline rich 29)
- CFAP119 (cilia and flagella associated protein 119)
- BNIP3 (BCL2 interacting protein 3)
- C1orf74 (chromosome 1 open reading frame 74)
- CERT1 (ceramide transporter 1)
- FARP1 (FERM, ARH/RhoGEF and pleckstrin domain protein 1)
- RELL2 (RELT like 2)
- ACTR1A (actin related protein 1A)
- MMEL1 (membrane metalloendopeptidase like 1)
- AVPR2 (arginine vasopressin receptor 2)
- ATP8B4 (ATPase phospholipid transporting 8B4 (putative))
- GLT8D1 (glycosyltransferase 8 domain containing 1)
- SLC7A6OS (solute carrier family 7 member 6 opposite strand)
- AHNAK (AHNAK nucleoprotein)
- ERICH6B (glutamate rich 6B)
- GNPTAB (N-acetylglucosamine-1-phosphate transferase subunits alpha and beta)
- MTREX (Mtr4 exosome RNA helicase)
- VASH1 (vasohibin 1)
- TRIM24 (tripartite motif containing 24)

Decreased expression (56):
MPO, BASP1, LPO, PANK2, MTBP, BRICD5, DDR2, RELL1, MCF2L2, OGG1, LIPM, PAQR4, PMM2, SLC4A4, BAIAP3, PRTN3, PCNX4, EME2, GCDH, CFAP92, THOC6, PKIG, SLC45A4, MCM2, PRR33,
EEF2KMT, ZNF263, ARMH1, STUB1, DNASE1, ALG1, CCNA2, MGAM, ARMC5, NPRL3, EIF4E3, COMMD5, NF1, FKRP, FKBP15, SLC7A5, BAZ2B, MPG, ATP6V1G2, CTBP1, PDXDC1, MPRIP, TMPO, NOPCHAP1, TMEM120B,
WDR24, MYH11, MYL5, MCRIP2, MRPS18C, PRIMPOL
